Organism: Homo sapiens
Source: Enrichr library LINCS L1000 Chem Pert
Set type: genes differentially expressed after treatment with a drug or compound
Resource: https://clue.io/

Up-regulated or higher (19):
- ACTB (actin beta)
- ANK2 (ankyrin 2)
- APMAP (adipocyte plasma membrane associated protein)
- BBS4 (Bardet-Biedl syndrome 4)
- CCL2 (C-C motif chemokine ligand 2)
- CCL5 (C-C motif chemokine ligand 5)
- CDC14B (cell division cycle 14B)
- CDK7 (cyclin dependent kinase 7)
- HLA-DRA (major histocompatibility complex, class II, DR alpha)
- IPPK (inositol-pentakisphosphate 2-kinase)
- IRF5 (interferon regulatory factor 5)
- KLHL27 (kelch like family member 27)
- LMO4 (LIM domain only 4)
- MARS1 (methionyl-tRNA synthetase 1)
- MICALL1 (MICAL like 1)
- PLA2G2E (phospholipase A2 group IIE)
- TAPBPL (TAP binding protein like)
- TMEM230 (transmembrane protein 230)
- YRDC (yrdC N6-threonylcarbamoyltransferase domain containing)

Down-regulated or lower (15):
ASH1L, GPATCH8, AGAP2, IDH2, ACO2, BMP8A, BRCA2, APEH, ASGR2, CACNB1, CASP6, APOC4, ATXN7L1, APOBEC3A, DLEC1

Gene set: CPC020 HA1E 6H-sulfacetamide sodic hydrate-10.0
